Organism: Homo sapiens
Source: Harmonizome dataset Tahoe Therapeutics Tahoe 100M Perturbation Atlas
Set type: drug perturbation
Association: gene-drug perturbation associations by differential expression of gene following drug perturbation
Measurement: gene expression by RNA-seq

Increased expression (100):
PDE4D, TJP1, SOX6, HDAC9, PKM, PDGFC, AHNAK, ZNF608, PDE4B, ARL4C, PRELID2, PCBP2, GLI2, MYO5C, LDHA, NPAS2, DIAPH3, MACROD2, HEG1, RAB27B, GLI3, ANLN, PFN1, HSP90AB1, SYNE2,
IRS1, HSP90AA1, NCEH1, HNRNPA2B1, DUSP4, TXNRD1, LOC112694756, TPI1, VCL, FAT1, BMP2K, ECT2, NPM1, PIWIL1, FER1L6, ATP9B, TEAD1, MT2A, CITED2, EZR, SPTAN1, TMEM65, GSE1, EIF3H, CCDC68,
NAB1, RRM2, SFTPA2, NFAT5, ALDH3A2, PYGB, SOX9, SQSTM1, SERPINB1, RPL12, RACK1, S100A4, ARID1A, RPS8, SPRY1, YAP1, RHOA, ZEB1, GALNT5, PTMS, CD55, ZNHIT6, IFI16, SMC4, YWHAH,
TOP2A, TRIM24, PRPF38B, EPC2, RFC3, GCNT1, MYL6, EEA1, SCFD1, CREB5, LOXL3, SLC38A2, ENO1, SNX14, SET, UNC5C, B2M, ZNF217, TRIOBP, EML4, TANC2, ZBTB38, DDAH1, NCKAP1, YWHAG

Decreased expression (100):
- PTMA (prothymosin alpha)
- HSP90B1 (heat shock protein 90 beta family member 1)
- HSPA5 (heat shock protein family A (Hsp70) member 5)
- B3GALT1 (beta-1,3-galactosyltransferase 1)
- CPED1 (cadherin like and PC-esterase domain containing 1)
- ENOX1 (ecto-NOX disulfide-thiol exchanger 1)
- RBMS3 (RNA binding motif single stranded interacting protein 3)
- FOXP1 (forkhead box P1)
- GAPDH (glyceraldehyde-3-phosphate dehydrogenase)
- RPS23 (ribosomal protein S23)
- FNDC3B (fibronectin type III domain containing 3B)
- ERO1A (endoplasmic reticulum oxidoreductase 1 alpha)
- ZMYND8 (zinc finger MYND-type containing 8)
- SBF2 (SET binding factor 2)
- YWHAE (tyrosine 3-monooxygenase/tryptophan 5-monooxygenase activation protein epsilon)
- KDM3A (lysine demethylase 3A)
- WSB1 (WD repeat and SOCS box containing 1)
- RHBDD1 (rhomboid domain containing 1)
- RPS25 (ribosomal protein S25)
- HDLBP (high density lipoprotein binding protein)
- ZCCHC7 (zinc finger CCHC-type containing 7)
- ZFAND3 (zinc finger AN1-type containing 3)
- RPLP1 (ribosomal protein lateral stalk subunit P1)
- RLF (RLF zinc finger)
- RPS29 (ribosomal protein S29)
- RPL13A (ribosomal protein L13a)
- RRBP1 (ribosome binding protein 1)
- INPP4B (inositol polyphosphate-4-phosphatase type II B)
- GNL3 (G protein nucleolar 3)
- COG5 (component of oligomeric golgi complex 5)
- RPS13 (ribosomal protein S13)
- SCMH1 (Scm polycomb group protein homolog 1)
- EXOC6B (exocyst complex component 6B)
- EPB41 (erythrocyte membrane protein band 4.1)
- NEBL (nebulette)
- RPL38 (ribosomal protein L38)
- CALM2 (calmodulin 2)
- MTHFD1L (methylenetetrahydrofolate dehydrogenase (NADP+ dependent) 1 like)
- SRPK2 (SRSF protein kinase 2)
- CACNB4 (calcium voltage-gated channel auxiliary subunit beta 4)
- KPNB1 (karyopherin subunit beta 1)
- DLG1 (discs large MAGUK scaffold protein 1)
- TCF12 (transcription factor 12)
- HLA-B (major histocompatibility complex, class I, B)
- NT5C2 (5'-nucleotidase, cytosolic II)
- PHF14 (PHD finger protein 14)
- UGGT2 (UDP-glucose glycoprotein glucosyltransferase 2)
- HNRNPH1 (heterogeneous nuclear ribonucleoprotein H1)
- PTPRG (protein tyrosine phosphatase receptor type G)
- TM9SF3 (transmembrane 9 superfamily member 3)
- LARS1 (leucyl-tRNA synthetase 1)
- NFIA (nuclear factor I A)
- JMJD1C (jumonji domain containing 1C)
- RPS3 (ribosomal protein S3)
- ATP1B3 (ATPase Na+/K+ transporting subunit beta 3)
- RPL34 (ribosomal protein L34)
- CALR (calreticulin)
- HMGB1 (high mobility group box 1)
- RBM39 (RNA binding motif protein 39)
- EIF5B (eukaryotic translation initiation factor 5B)
- ANKRD17 (ankyrin repeat domain 17)
- MBNL1 (muscleblind like splicing regulator 1)
- ANKRD11 (ankyrin repeat domain 11)
- DENND1A (DENN domain containing 1A)
- ITGB1 (integrin subunit beta 1)
- MON2 (MON2 regulator of endosome-to-Golgi trafficking)
- LIMD1 (LIM domain containing 1)
- PGK1 (phosphoglycerate kinase 1)
- PABPC1 (poly(A) binding protein cytoplasmic 1)
- TMEM41B (transmembrane protein 41B)
- OSMR (oncostatin M receptor)
- NOP56 (NOP56 ribonucleoprotein)
- YWHAB (tyrosine 3-monooxygenase/tryptophan 5-monooxygenase activation protein beta)
- EIF2S2 (eukaryotic translation initiation factor 2 subunit beta)
- NBEA (neurobeachin)
- CBFB (core-binding factor subunit beta)
- RBM8A (RNA binding motif protein 8A)
- RPS24 (ribosomal protein S24)
- AUH (AU RNA binding methylglutaconyl-CoA hydratase)
- RERE (arginine-glutamic acid dipeptide repeats)
- ELP2 (elongator acetyltransferase complex subunit 2)
- ZNF292 (zinc finger protein 292)
- RPL35A (ribosomal protein L35a)
- ZNF609 (zinc finger protein 609)
- GPRC5A (G protein-coupled receptor class C group 5 member A)
- RPS6 (ribosomal protein S6)
- GFPT1 (glutamine--fructose-6-phosphate transaminase 1)
- P4HB (prolyl 4-hydroxylase subunit beta)
- IFITM3 (interferon induced transmembrane protein 3)
- DDX18 (DEAD-box helicase 18)
- ACACA (acetyl-CoA carboxylase alpha)
- SAFB2 (scaffold attachment factor B2)
- RPS15A (ribosomal protein S15a)
- ACBD6 (acyl-CoA binding domain containing 6)
- NGLY1 (N-glycanase 1)
- RPS15 (ribosomal protein S15)
- PWWP2A (PWWP domain containing 2A)
- MSI2 (musashi RNA binding protein 2)
- ITFG1 (integrin alpha FG-GAP repeat containing 1)
- EIF1 (eukaryotic translation initiation factor 1)

Gene set: Norepinephrine (hydrochloride)_SNU-1
Norepinephrine (hydrochloride) perturbation in SNU-1 cell line (Tahoe Therapeutics)
